HNF4A MUT MOUSE GSE3116 CREEDSID GENE 850 DOWN
Mus musculus (genes given as human orthologs), ChEA3 benchmark signatures

Content: genes that go down after a single transcription factor is knocked out, knocked down or overexpressed (GEO study)

Genes (281):
SEC11C, RAC1, PPP1CC, SLC26A2, SLC40A1, TFG, EIF1, CMTM6, PDCD5, PYY, RNF128, NDUFB5, HNRNPAB, RETNLB, NPTN, RPS27L, FAM3D, CYSTM1, SCIN, MPTX1, GPX1, MYL12B, BSG, TCF7L2, LYPD8,
ALDOB, AP3S1, SELENOP, HSD17B2, CLCA3P, FBP2, MAP2K1, SLC7A9, PHGR1, HAO2, LYPLA1, CCNI, ATP5MC1, TFF3, LRP10, YWHAB, ACO2, PSMB4, BTG1, KRT8, TMEM45B, NR1I4, NDUFAB1, S100A10, SULT1D1P,
CXCL11, SAA1, BRI3, SCML4, MPC2, SLC25A3, COX8A, ADH1A, SAR1B, PLAC8, GOLM1, COX7A2, NREP, PRDX1, CIB1, CMPK1, SULT1B1, VIL1, CDHR5, H3-3A, COL3A1, UGP2, PLAGL1, ANXA4, RPS27A,
IFNGR1, TXNDC5, SYCN, SAA2, TSPAN3, TSEN34, SLC6A14, CDH1, NDUFB2, TBCA, CRIP1, DEGS2, ATP5F1A, MUC3A, GPA33, CKAP5, RPL39, TOMM20, SLC38A2, H2AZ1, MAOA, FGFR2, GGT1, ZG16, AP1AR,
NUDT16, RBM17, NDFIP1, ADAMDEC1, ABCA4, ALDH2, MTARC2, GOLGA7, EPS8L3, CDKN1C, PGAM1, NDUFB6, SERP1, RAB1A, GNG10, COX6A1, UQCRC2, PLD3, DYRK3, ATP5MC3, ZMYND10, ATP5MF, TMBIM6, VPS35, S100G,
AQP8, PABPC1, PPA1, SLC15A1, SLC39A4, HADHB, ATP12A, KLF4, PDIA3, IFI30, RTN4R, LAMP1, SNX3, KDELR2, SCAND1, REG4, CTSS, TST, NOC3L, LGALS4, RPL22L1, TMED2, EDAR, TGM3, KRT20,
HSD17B1, NDUFB10, CDH17, TSPAN1, DMBT1, NDUFC1, PLCB3, PTMS, SLC30A7, CEACAM1, BCL9L, COX6B1, NDUFA1, GPX3, CST3, TTC23, COX5B, NDUFA6, CALM1, CYCS, SLC44A4, TUBA1A, SDS, MGST2, SGK1,
FFAR2, MGST3, GDE1, MUC13, SPINT1, MIEN1, RNASE4, AHCY, CKMT1A, SQOR, GATM, RPS20, POF1B, NDFIP2, SLC35B2, GPHA2, EBPL, NDUFV2, ATP5F1C, TAX1BP1, EMC2, STEAP4, RASGRF2, ACTB, GUCY2C,
RPL13, SLC11A2, SEM1, PLA2G10, NDUFV3, FDX1, OAT, PFN1, FHL1, CALML4, UGDH, CHCHD7, EPCAM, H2BC4, CLEC4G, PLGRKT, CHCHD10, COMTD1, HOXB13, AKR1A1, HACD1, ATP5F1D, MRPL52, GGH, CNDP2,
HINT1, COX5A, UQCRFS1, HIBADH, SPINT2, AOC1, HIGD2A, H1-2, ATP6AP2, RPS2, S100A6, NDUFB9, SGCA, PPIF, ATP5PF, CDX1, COX6C, TMA7, POSTN, NDUFB7, PTP4A1, AGR2, GNA11, ECH1, CEBPA,
ATP5PD, STARD10, SDHB, DAZAP2, BEST2, SMPDL3A, CYB5A, FTH1, ATP5PB, HADH, GRTP1, KCNA7, CHCHD2, HNRNPL, SELENBP1, MRPL20, TOB1, CDC50B, CYC1, GUCA2A, ZBED5, ITM2B, REP15, RFK, ATP1B1,
MDH2, UQCRB, VAPB, FUT8, EIF3F, NDUFS6
